# LJP008 A375 24H-CGP-60474-3.33

Organism: Homo sapiens
Source: Enrichr library LINCS L1000 Chem Pert
Set type: genes differentially expressed after treatment with a drug or compound
Resource: https://clue.io/

Up-regulated or higher (152):
SLC35A3, CD209, ZNF264, CCN1, GUK1, ADAMTS1, HP, WNT5A, ISG15, RARRES2, ATOX1, ZSCAN18, UQCRQ, CCN2, BBLN, COG5, HLA-DPB1, TFF3, PLAGL1, CADM1, RABGAP1L, GADD45B, RUBCNL, JUNB, LAMP3,
CD52, C2CD2, CLEC11A, CDKN1C, RPL39L, TYROBP, LRRC17, GALNT12, COL1A1, MSN, AQP1, CTSZ, NR2F1, TCF4, CSRP2, ASPN, C3, EMP1, TXN, G0S2, RPS4Y1, EPHX1, EDNRA, SFTPA2, CES1,
HEG1, FOSB, IER3, ALDH1A2, RAMP1, PTGS1, CDH11, EGR3, APLP2, ITM2A, CCL8, IFIT1, TPGS2, ICAM3, RGS1, RSAD2, SLC26A2, HIP1, DIO2, PLVAP, CXCL13, GPX3, LRBA, PDK4, GFUS,
IFI44, LHFPL6, BAG6, PSENEN, DHCR24, RHOV, IDO1, NUPR1, LAMP5, NR4A1, GUSBP3, TMSB15A, APOLD1, DSP, GREM1, TSPAN1, TWIST1, PAMR1, TSPAN8, ID1, CCL21, AOX1, MEIS1, ADH1B, NR4A2,
CCL19, FOLR1, RBP1, LTBP1, CRNN, PLS3, SERPING1, FOXF1, STC1, NPR3, GPM6A, SFRP4, ATF3, CXCL2, MDFIC, TSPAN7, KCNJ2, FOS, SCD5, NDN, FGFR3, GHR, FMO2, HMGN5, EIF5A,
CXADR, TFPI2, SELENOP, IDS, GPX1, UCP2, PRKAR2B, RPS6KA2, IDH1, DNPH1, SLPI, LYN, EGFL6, DUSP1, RGS5, PLIN1, EGR1, SPARCL1, ASAH1, ADIPOQ, SORD, BAG2, MAPKAPK3, MMP11, LEF1,
F3, H1-2

Down-regulated or lower (72):
ADGRG6, ATMIN, ATP1B1, BAG3, BTG1, C2CD5, CALML5, CANT1, CCNA2, CCNB2, CDC20, CDC25B, CIAO3, CTBP2, DNTTIP2, ESF1, FCGBP, FOSL1, GEMIN4, GRWD1, GTPBP8, HPGD, HSPA8, IL1R2, IRS2,
ISG20L2, IVNS1ABP, JMJD6, KCTD12, KPNA2, KRT14, MBNL2, MED17, NOL11, NOP56, NRN1, NUP62, PACSIN2, PCNA, PDS5A, PLIN2, POLE2, PRNP, PRPF4, PRRC2C, PTX3, RBPJ, RNPS1, S100A8, SCRG1,
SLC38A2, SNRPB, SNX7, SOX9, SRSF2, SUPV3L1, SUV39H1, SYNCRIP, TCN1, TMX4, TOP2A, TRAPPC3, TUBB2A, TUBB4B, TXLNA, UAP1, USP1, USP10, USP3, VGLL4, YTHDF1, ZNF512B
